# Rat liver 6 months vs 24 months GSE11097 aging:198

Organism: Rattus norvegicus
Source: Enrichr library Aging Perturbations from GEO
Set type: genes differentially expressed between older and younger samples
Resource: http://www.ncbi.nlm.nih.gov/geo/

Up-regulated or higher (337):
Rpl32, Rps18, Hprt1, Rpl6, Slfn3, Ttr, Ehhadh, Psmb4, Glrx, Hspa5, Ccdc125, Snx3, Rnf14, Acsl4, Hspa8, Reep6, Iah1, Mrfap1, Vdac2, Pzp2, mt-Co2, Slc28a2, Vdac3, Commd6, Rps3a,
Cyp2c6, Rps20, Ctss, Mocs2, Nae1, Cald1, Cpb2, Rack1, Dynll1, Cth, Sec24d, Rps19, Sc5d, Akr1c1, Psme2, Crp, Rpl34, Rpl12, Itih3, LOC100910973, Eef2, C1r, Nupr1, Spp2, Ppp2ca,
Rpl18, Fgg, Slc34a2, Pnrc1, Eef1b2, Ybx1, Rps15, Npc2, Cd63, Col3a1, Rpl26, Pebp1, Cdh1, Rpl31, Tf, Rpl29, Rps7, Rpl22, Rpl7, Tmsb4x, Ndufa12, Cyp2e1, Krt8, Srgn, Slc25a5,
Cst3, Rpl23, Ubb, Rpl4, Acss2, Eci3, Rps25, Rps28, Gjb2, Naca, Itih4, H2az1, Rps11, Rpl10a, Gstp1, Trim24, C5, Ambp, LOC100360828, Mttp, Sdc1, Fmo5, Dnase2b, Sdc4, Rpl7a,
RT1-Bb, Gda, Btf3, Ifitm1, RT1-Db1, Cyp51, LOC100362543, Elovl6, Acly, Hspe1, Ppp2r5a, Rps4x, RT1-Da, Adh1c, Alb, Fcer1g, C1qc, Ccl6, Mthfd1, Psma3, C4bpa, Rpl19, Ugt2b34, LOC100363838, Cd5l,
Rpl17, Ugt2b15, C6, Hbb-b1, Clec4f, Rps12, A1bg, Serpinb9b, Sall1, Rpl36a, Rpl11, G6pd, Sptan1, Lsr, Cp, Dsc2, Cyp2c7, Hnrnpab, Cavin3, Actg1, Alcam, Rarb, Calm2, Cfb, Idi1,
Sqle, Dgat2, LOC690768, Rpl24, Cyp4a8, Tubb2a, Scd, Tm7sf2, mt-Nd2, Apob, Psmb9, Rplp0, Fabp5, Alas1, Fcgr2al1, Ubd, Rpl27a, Srd5a1, Ndufa1, Mgp, Rpl28, Cdc50b, Psmb8, LOC100360491, Cyp2c22,
Fh, Rtn4, C4a, Nudt4, Ppia, Rps10, C3, Rpl10, Nme2, Eef1a1l2, Rnaset2, Cyp2c12, Ndufab1, Apoa1, Hebp1, Atp6v1d, LOC257642, C1s, Ephx1, Nfe2l2, Hsp90aa1, Ddx5, Psap, Lbp, Rpl18a,
Inhca, LOC366772, Abcg3l4, Ccl5, Psmb1, Kng2, Rps6, Hmgcs1, Fasn, Psma2, Morf4l2, Cct4, Hsp90b1, Rpl15, Bsg, Acsm2, Slc17a3, Rpl3, Manf, Mat1a, Rps27a, Rps24, Fam120a, HBA1, Psme1,
Hsp90ab1, Man1a1, Apoc3, Rpl23a, C9, Rps23, Actb, Tpt1, Stra6l, C4bpb, Gpx1, Fabp1, Insig1, Atf4, Rps3, Sult2a6, Npm1, Rpl9, Dsg2, Tfrc, Rps21, Eci2, Nars1, Arln, Mif,
Rpl8, Sod1, Rpl22l1, Lgals3, Ets2, P2ry2, Grn, Fdps, Rpl5, Plin3, Myl6, Ctsl, Cd36, Thrsp, Rps2-ps42, Fga, Pabpc1, Rps15a, Tm4sf4, mt-Co1, Casp12, Pnpla3, Echdc1, Tuba1c, Cyp2a1,
Sult1b1, Prlr, Hexa, Hpx, Plbd1, Fbxo3, Hsd17b6, Fgl1, LOC100365106, Fdx1, LOC683399, Sat1, Cd74, Elob, Eno1, Hspd1, Gpnmb, Hbb-bt, Lyz2, Rps2, Rps5, Rpl27, Sub1, Ctsb, Tsku,
Vim, Aadac, Onecut1, Tars1, Ran, Txn1, Ifitm3, Dbi, Stat3, Crot, Gapdh, Lta4h, Kng1, Rps17, Rps8, Hp, Ifi27l2a, Hbbl1, Serpina7, Psma6, Lipa, Rps14, C1qa, Serpina10, Sdcbp,
Rps9, Osgin1, Krt18, Zscan26, Wsb1, Ifi27, Sh3bgrl, Wfdc21, Orm1, Eef1a1, Plaat3, Cfi

Down-regulated or lower (263):
Gdf1, Slc26a1, Hao2, Haao, Cox7b, Ugt1a7c, Sult1e1, Slc13a4, Apoa4, Pon3, Acadm, Pck1, Gramd1c, Otc, Gpld1, Serpina4, Tmbim6, Larp4b, Sdc2, Gamt, Stmp1, Ces1f, LOC259245, SLCO1A2, Hexim1,
Atox1, Abcc6, Bphl, Afm, Smlr1, F9, UGT2B17, Hgd, Gsta5, Obp3, LOC501038, Cops9, Qdpr, Ftcd, Dpt, Hsd17b2, Retsat, Ddt, Nadk2, Cyp2a2, Sult1c2, Uqcr11, Slco2a1, Ndufa3, Kyat3,
Ugp2, Hes6, Stard10, Ahcy, Lonp2, Cmpk1, Cyp3a2, Cfhr1, Olr59, Cyp1a2, As3mt, Mup4l1, Ang, Fads1, Acaa1b, Slc22a30, Hibadh, Arg1, Uqcr10, Hmgn2, Acsl1, Ldha, F12, Slc38a4, Aldh3a2,
Sdha, Akr1c12, Gstm1, Cyp4f4, Rgn, Pgpep1, Gls2, Akr1c3, Dhtkd1, Aqp9, Cdo1, Slc37a4, Ppdpf, Amy2a3, Amy1, Dhrs7, Agt, LOC680367, Gstt3, Slc22a8, Acox1, Oaf, Pah, Slc27a5, Chchd10,
Amacr, Dpys, Slc25a13, Scp2, Slc19a2, Tst, Baat, Gpt, Sephs2, Cdh17, Cyp3a18, Uqcrq, Spink1, Sord, Dedd, Apoc1, Akr7a2, Tmt1b, Uqcrb, Ca3, Cpq, Hagh, Rdh7, Apon, Khk,
Sult1c2al1, Sgk1, Gstp3, Cyp2c13, Slc25a25, Acaa2, Hsd17b11, Aldh1l1, Tmem150a, Apoc2, Dcxr, Hsd17b12, Saa4, Ces1c, Cers2, Atp5f1e, Aqp8, Phyh, Serpina3m, Itih1, Slco1b2, Gcsh, Dcaf11, Nt5e, Acy3,
Aox1, G6pc1, Insig2, Adtrp, Mt2, Phyhd1, Hhex, Hsd17b10, Sult1c3, Hsd3b5, Grhpr, Hao1, Dusp1, Fabp7, Apoa2, Slc25a30, Gjb1, Cyp2d1, Rida, Dhrs3, Sec61b, Hacl1, Lcat, Rup2, Akr1d1,
Klf9, Mims2, Serinc1, Fahd1, Hsd11b1, Oat, Hpd, Cyp4a3, Cat, Cyp2b3, Lect2, Slc10a1, Stac3, Cyp4f1, Vtn, Cd81, Cyp2c11, Agmo, Bdh1, Cyp2d2, Tmem59, Cd302, Rcan1, Rnase4, Cyp2d3,
Gulo, Proc, Acsm1, Fah, Enpp2, Fads2, Xbp1, Mbl2, Hamp, Aldh2, Kynu, Gbe1, Gstm2, Cpt1a, Ndrg2, Decr2, Ndufa6, Vcp, Ces1d, Glud1, Cfhr4, Gstm7, Cyp8b1, Pxmp2, Lipc,
F10, Echs1, Smim14, Hmgcs2, Iscu, Gstz1, Gnmt, Cfhr2l1, Aldh4a1, Itih2, Acox2, Fmo1, Tdo2, Rbp4, Tsc22d1, mt-Nd3, G0s2, Fbp1, Inmt, C8g, Rtp3, Errfi1, Rup2l1, Angptl3, Xdh,
Pygl, Pgrmc1, Asgr1, Chpt1, Atp5pb, Cox6a1, Bhmt2, Chdh, Bhmt, Cyp2b2, Agxt, Papss2, Mt1a

Study: GSE11097
